Organism: Homo sapiens
Source: Enrichr library RNAseq Automatic GEO Signatures Human
Set type: genes differentially expressed between conditions of a GEO RNA-seq study

Up-regulated or higher (250):
GYS1, CCDC134, AC013264.1, UPK1B, STAP2, VPS4A, UBA1, TSPYL5, STK11IP, RP11-248C1.3, SCAP, RMI2, NAGLU, NELFCD, MGLL, DHRS1, TUBA1B, PAK4, BAHCC1, RP11-550F7.1, SPAG6, HS6ST3, MIF, RP11-140L24.4, CLSTN2,
TMEM209, GPI, ACADVL, AMT, TMEM8B, NUDT18, THEM6, ZER1, UNG, D2HGDH, TECR, SNX15, BOP1, SUGT1P3, FCSK, CHTF8, FKBP8, ZMYM3, GATAD2A, PCCB, ACTB, GAK, TUBA1C, DEGS2, CA2,
GSS, ACTMAP, FLCN, DYNC2I2, LRP5, ATG4D, TBC1D13, FAAP100, OBSCN, ATP6AP1, TMEM164, OPLAH, ZDHHC4, FBXW5, ZNF672, MDH2, VARS2, RP11-544O24.2, PCSK1N, ZNF750, SEMA4A, FASN, LMTK3, PGAP6, PIGS,
TBC1D7, TRIM28, RFX1, CDKAL1, VGLL4, ACTG1, INTS1, GAPDH, CPLANE2, THAP8, BSN, COPE, OBSL1, RFNG, VAC14, MCAT, CHID1, WRAP53, RP11-673E1.3, PGAM1, ZNF229, NICN1, POLD2, TNFSF4, FNDC10,
YIF1B, PARVB, VPS52, RUMY4, OLFML2B, SUSD1, IGHMBP2, USP19, SACK1E, IPO13, SLC25A10, MRM1, FAM234A, LASP1, PIGT, SLC20A2, OXCT2P1, NIBAN2, GHDC, C16orf86, IKBKGP1, CC2D1A, EMC10, PHYHD1, MCM5,
ATG7, C1QTNF9B, AMDHD2, ARHGAP1, UBL7, MON1A, PHETA1, TRAPPC9, STBD1, AKT1, POM121B, TPGS1, GSN, EBP, HENMT1, OGDH, GFUS, HMOX1, GLUD2, TIRAP, CAPN1, SDHC, C8orf44-SGK3, POLRMT, PMS2P3,
KATNB1, AP2A1, MTRNR2L10, ATP13A1, NOC2LP1, TUBB, SARS2, PSMD3, AMMECR1, NPRL3, RNASEK-C17orf49, AGRN, CHAF1B, MLH1, JMJD7, LSM4, HAUS4, ZIK1, ITPA, ALG12, PIGO, FANCC, SLC67A1, MECR, DECR2,
WDR13, GPAA1, HEXA, SLC26A6, GBGT1, CHP1, EPN3, LAGE3, SLC35A4, TNFSF13, NLRX1, ETFB, GLB1, ACOT1, DNAJC30, ATP6V0D1, NKIRAS2, RRP7A, EEF1A1P9, VARS1, ABL1, GS1-114I9.3, TSEN34, DTX4, POLDIP2,
TOMM40L, PML, GARIN5A, CIB1, FREM1, ALDH16A1, STOML1, ARFGAP1, THOP1, PLEKHG6, RP11-432B6.3, SLC2A4RG, CD276, RP11-43F13.1, ENDOG, PPP4C, TONSL, SACK1F, MID1, AP1M2, SND1, PDE6B, VCL, ZNF503, VANGL1,
MLST8, DTX2, STYXL1, TRAF7, CORO1B, ARL6IP6, TUBBP1, ETV2, GTF2H2C_2, TRPM4, M1AP, RP11-157G21.2, AMBRA1, EMID1, RUNDC3A, PTRH1, ARMC6, WSB2, DIRAS2, PRPS2, DENND2D, MTAP, KDELR3, MKS1, RHBDD3

Down-regulated or lower (250):
METAP2, GBP1P1, DCLK1, PRPF39, CYP2S1, MLF1, AC240274.1, ODF2L, CCBE1, CEP85L, MSANTD2, NEGR1, RBM41, POLR3G, NKAPP1, AHI1, CFAP91, SMIM3, SFT2D2, BCL6B, AP000769.1, RSF1, CCDC88A, HTN1, ANKRD36,
COL21A1, CCDC30, DTWD1, AJAP1, LDHAL6CP, CIRSR, IFI44L, MYCT1, CGRRF1, PLVAP, NKTR, PLEKHS1, MTERF2, TTF1, GBP4, ERO1B, ROCK1, GOLM2, SULT1A3, PEAR1, LUC7L3, TPR, ZNF286B, ANKRD26, RP11-722G7.1,
TTC3P1, ZNF397, ZCCHC8, PHF20L1, BMI1, TRIM55, CEP95, U2SURP, AVIL, ZNF33A, PCDHA6, CXCL11, CHD9, NRN1, CNTRL, ZC2HC1A, GPR173, MTF2, KIF5C, ZNF326, RASA4, CHMP1B2P, KPNA5, ERG, RB1CC1,
NEDD4, DNAAF1, CSNK2A2, CLEC14A, PEG3, RADX, HLA-DQA1, NAA16, CFAP43, RBBP6, ZC3H8, RP11-75L1.2, GRAMD4P3, NPNT, RP13-104F24.1, GOLGA6L4, CYSLTR1, CHD1, MIPOL1, LPGAT1, CFAP221, PPP1R12A, TGS1, BPTF, AL356053.1,
RASA3, ASTN2, CEBPZ, PFN1P2, PLEKHH2, RASD1, CASP8, CYP46A1, SAMD9L, ZNF493, TEKT1, UACA, RPGR, IFT88, ATE1OSP, ZCCHC9, EDIL3, IL27RA, EPHA4, C3orf62, SHLD2P3, BLOC1S6, FANK1, LGALS8, KLRC4-KLRK1,
FAM241A, MLH3, TEX9, RNF34, LRRC37B, CASP8AP2, SATB2, PTX3, MROH9, CSPP1, CCDC180, NGRN, BZW1P2, PWWP2A, CFAP45, FAM204A, CARINH, ADGB, FAM161A, VNN3P, CDK7, ANKRD36BP2, TMEM67, ZNF350, ZNF891,
LRRC27, CFAP58, SYCP2, CEP135, CLK1, SP100, TLR10, CEP290, SCN3B, PHIP, CEP112, SENP6, CPT1B, CCDC66, CHD2, LRRC4, SAMD5, PNISR, GVINP1, CDH12, ESCO1, DDX18, ITSN2, REST, CENATAC,
ERICH2, KIAA1328, ZNF37A, ANKRD12, PRPF38B, AC004980.7, AQP1, LRRIQ1, CACNG4, AC009950.1, FOXQ1, ROCK2, LCA5, PARP14, CAMK2N1, PRDM6, ODAD1, TMEM212, SIK1, RP11-213G2.3, RPAP2, RP11-38O23.4, RP1, RSBN1L, MX1,
HABP4, TUT4, RIF1, XAF1, KTN1, ATRX, DYDC2, CCDC39, ZNF683, CHST7, CASP3, SOD3, UBD, GABBR1, NPIPB5, CCL22, KLHDC2, CFAP210, ZNF37BP, KCNE1, AKAP9, CDC42BPA, RSAD2, GALR1, CCDC7,
BDP1, ENPP2, CCDC102B, TSGA10, RPL32P3, PKIA, CXCL9, IFI16, TPSB2, ZFC3H1, SPEF2, CCDC82, PARP9, INTU, EMCN, RP11-632K20.7, NBPF8, CXCL10, GCC2, ARID4B, RP11-195B21.3, ZNF251, AP003068.18, LCAT, CEP162

Gene set: Wide Young Aged Endometrium GSE102131 1
Study: GSE102131
